Signature: TACROLIMUS
Species: Homo sapiens
Database: PTMsigDB
Category: sites that change under a drug in P100 assays

Proteins with sites that go up (90):
- ABL1 (ABL proto-oncogene 1, non-receptor tyrosine kinase): S718 up
- AHCTF1 (AT-hook containing transcription factor 1): S1232 up
- ANAPC1 (anaphase promoting complex subunit 1): S688 up
- ARHGEF12 (Rho guanine nucleotide exchange factor 12): T736 up
- ATAD2 (ATPase family AAA domain containing 2): S41 up
- BAD (BCL2 associated agonist of cell death): S99 up
- BIN1 (bridging integrator 1): S331 up
- BOD1L1 (biorientation of chromosomes in cell division 1 like 1): S635 up
- C8orf33 (chromosome 8 open reading frame 33): T19 up
- CARHSP1 (calcium regulated heat stable protein 1): S30 up
- CCDC8 (coiled-coil domain containing 8 subunit of 3M complex): S142 up
- CENPC (centromere protein C): T130 up
- CEP131 (centrosomal protein 131): S47 up
- CEP170 (centrosomal protein 170): S359 up
- CHAMP1 (chromosome alignment maintaining phosphoprotein 1): S311 up; S214 up
- COPB2 (coat protein complex I subunit beta 2): S859 up
- CPEB2 (cytoplasmic polyadenylation element binding protein 2): S89 up
- CRMP1 (collapsin response mediator protein 1): T509 up
- CTNNB1 (catenin beta 1): S552 up
- DDI2 (DDI proteasomal shuttling factor 2): S194 up
- DDX46 (DEAD-box helicase 46): S804 up
- DNMT1 (DNA methyltransferase 1): S143 up
- DNPH1 (2'-deoxynucleoside 5'-phosphate N-hydrolase 1): S12 up
- DSTN (destrin, actin depolymerizing factor): S3 up
- EEF2 (eukaryotic translation elongation factor 2): T54 up
- EIF3J (eukaryotic translation initiation factor 3 subunit J): T109 up
- ENSA (endosulfine alpha): S83 up
- FRMD4A (FERM domain containing 4A): S694 up
- GFPT1 (glutamine--fructose-6-phosphate transaminase 1): S261 up
- GIGYF2 (GRB10 interacting GYF protein 2): S242 up
- HERC2 (HECT and RLD domain containing E3 ubiquitin protein ligase 2): S2454 up
- HMGA1 (high mobility group AT-hook 1): S9 up
- HUWE1 (HECT, UBA and WWE domain containing E3 ubiquitin protein ligase 1): S1084 up
- ILF3 (interleukin enhancer binding factor 3): S382 up
- INAVA (innate immunity activator): S246 up
- INPP5F (inositol polyphosphate-5-phosphatase F): S123 up
- KDM2B (lysine demethylase 2B): S951 up
- LMNA (lamin A/C): S22 up
- MAGED2 (MAGE family member D2): S206 up
- MAPK14 (mitogen-activated protein kinase 14): Y182 up
- MATR3 (matrin 3): S188 up; S533 up
- MCM3 (minichromosome maintenance complex component 3): S728 up
- MCM6 (minichromosome maintenance complex component 6): S13 up
- MLF2 (myeloid leukemia factor 2): S238 up
- MLLT3 (MLLT3 super elongation complex subunit): S301 up
- MSL3 (MSL complex subunit 3): S400 up
- MTA2 (metastasis associated 1 family member 2): T534 up
- MYO9B (myosin IXB): T1346 up
- NCOA3 (nuclear receptor coactivator 3): S857 up
- NCOA5 (nuclear receptor coactivator 5): S126 up
- NDUFV3 (NADH:ubiquinone oxidoreductase subunit V3): S105 up
- NHSL3 (NHS like 3): S862 up
- NOL7 (nucleolar protein 7): S133 up
- NPM1 (nucleophosmin 1): S254 up
- NUMA1 (nuclear mitotic apparatus protein 1): S1225 up
- NUP160 (nucleoporin 160): S1157 up
- PABIR2 (PABIR family member 2): S119 up
- PAK2 (p21 (RAC1) activated kinase 2): S141 up
- PAPOLG (poly(A) polymerase gamma): S708 up
- PARN (poly(A)-specific ribonuclease): S557 up
- PCM1 (pericentriolar material 1): S1283 up; S93 up
- PDS5A (PDS5 cohesin associated factor A): S1097 up
- PFKFB2 (6-phosphofructo-2-kinase/fructose-2,6-biphosphatase 2): S466 up
- PHF3 (PHD finger protein 3): S1898 up
- PPP1R18 (protein phosphatase 1 regulatory subunit 18): S368 up
- PRP4K (pre-mRNA processing factor kinase PRP4K): Y849 up
- PRR14 (proline rich 14): T363 up
- PSMD11 (proteasome 26S subunit, non-ATPase 11): S14 up
- RBM15 (RNA binding motif protein 15): S765 up
- RPLP1 (ribosomal protein lateral stalk subunit P1): S104 up
- RPS6KB1 (ribosomal protein S6 kinase B1): S441 up
- SEPTIN7 (septin 7): T332 up
- SF1 (splicing factor 1): S80 up; S82 up
- SH3GL1 (SH3 domain containing GRB2 like 1, endophilin A2): S288 up
- SHB (SH2 domain containing adaptor protein B): S211 up
- SHROOM4 (shroom family member 4): S664 up
- SNIP1 (Smad nuclear interacting protein 1): S52 up
- SON (SON DNA and RNA binding protein): S2238 up
- SRRM1 (serine and arginine repetitive matrix 1): S450 up
- SRSF4 (serine and arginine rich splicing factor 4): S448 up
- TRAFD1 (TRAF-type zinc finger domain containing 1): S470 up
- TRIM33 (tripartite motif containing 33): S1119 up
- TTC28 (tetratricopeptide repeat domain 28): S2224 up
- TUBB4A (tubulin beta 4A class IVa): S172 up
- USP19 (ubiquitin specific peptidase 19): S183 up
- USP24 (ubiquitin specific peptidase 24): S1141 up
- VASP (vasodilator stimulated phosphoprotein): S239 up
- VIM (vimentin): S72 up
- WDR44 (WD repeat domain 44): T219 up
- WDR62 (WD repeat domain 62): S1123 up

Proteins with sites that go down (83):
- ADD1 (adducin 1): S465 down
- AHNAK (AHNAK nucleoprotein): S2708 down
- ANKRD17 (ankyrin repeat domain 17): S1940 down
- ARHGAP11A (Rho GTPase activating protein 11A): S829 down
- ARHGAP29 (Rho GTPase activating protein 29): S949 down
- ASAP3 (ArfGAP with SH3 domain, ankyrin repeat and PH domain 3): S862 down
- BAZ1B (bromodomain adjacent to zinc finger domain 1B): S349 down
- BRIP1 (BRCA1 interacting DNA helicase 1): S206 down
- CCNL1 (cyclin L1): S374 down
- CD2AP (CD2 associated protein): S233 down
- CTCF (CCCTC-binding factor): T518 down
- CTNND1 (catenin delta 1): S252 down
- DBNL (drebrin like): S269 down; S275 down
- DDX21 (DExD-box helicase 21): S71 down
- DDX3X (DEAD-box helicase 3 X-linked): S594 down
- DLG5 (discs large MAGUK scaffold protein 5): S1795 down
- DSP (desmoplakin): S22 down
- EIF2AK2 (eukaryotic translation initiation factor 2 alpha kinase 2): S83 down
- FAM110A (family with sequence similarity 110 member A): S7 down
- FAM76B (family with sequence similarity 76 member B): S193 down
- GPRIN1 (G protein regulated inducer of neurite outgrowth 1): S75 down
- H1-3 (H1.3 linker histone, cluster member): T18 down
- HDGFL2 (HDGF like 2): S454 down
- HNRNPA3 (heterogeneous nuclear ribonucleoprotein A3): S14 down
- IQGAP3 (IQ motif containing GTPase activating protein 3): S1424 down
- KIAA1671 (KIAA1671): S284 down
- KLC2 (kinesin light chain 2): S543 down
- KPNA6 (karyopherin subunit alpha 6): S6 down
- LAD1 (ladinin 1): S394 down
- LARP1B (La ribonucleoprotein 1B): S60 down
- MAP2 (microtubule associated protein 2): S1534 down
- MAP4 (microtubule associated protein 4): S1073 down; S941 down
- MAPKAPK5 (MAPK activated protein kinase 5): T368 down
- METTL14 (methyltransferase 14, N6-adenosine-methyltransferase non-catalytic subunit): S399 down
- MPRIP (myosin phosphatase Rho interacting protein): S993 down
- MSL1 (MSL complex subunit 1): S126 down
- MYBBP1A (MYB binding protein 1a): S1290 down
- NEK4 (NIMA related kinase 4): S639 down
- NOLC1 (nucleolar and coiled-body phosphoprotein 1): S538 down; T610 down
- NRIP1 (nuclear receptor interacting protein 1): S564 down
- NSD1 (nuclear receptor binding SET domain protein 1): S2471 down
- NUP153 (nucleoporin 153): T699 down
- ORC6 (origin recognition complex subunit 6): T195 down
- PALLD (palladin, cytoskeletal associated protein): S1104 down
- PBK (PDZ binding kinase): T9 down
- PBRM1 (polybromo 1): T301 down
- PCNP (PEST proteolytic signal containing nuclear protein): T139 down
- PCYT1A (phosphate cytidylyltransferase 1A, choline): S315 down
- PDCD4 (programmed cell death 4): S457 down
- PDS5B (PDS5 cohesin associated factor B): S1383 down
- PHLDB1 (pleckstrin homology like domain family B member 1): S461 down
- PHLDB2 (pleckstrin homology like domain family B member 2): S212 down
- PIK3C2A (phosphatidylinositol-4-phosphate 3-kinase catalytic subunit type 2 alpha): S338 down
- POLR1F (RNA polymerase I subunit F): S328 down
- PPFIBP1 (PPFIB scaffold protein 1): S601 down
- PPP1R12A (protein phosphatase 1 regulatory subunit 12A): S445 down; S507 down
- PPP6R2 (protein phosphatase 6 regulatory subunit 2): S771 down
- PRKCA (protein kinase C alpha): S226 down
- PTPN14 (protein tyrosine phosphatase non-receptor type 14): S642 down
- RAPH1 (Ras association (RalGDS/AF-6) and pleckstrin homology domains 1): S1154 down
- RBMX (RNA binding motif protein X-linked): S284 down
- RPS6KA4 (ribosomal protein S6 kinase A4): S745 down
- RSL1D1 (ribosomal L1 domain containing 1): S427 down
- SEPTIN9 (septin 9): S23 down; S30 down
- SERBP1 (SERPINE1 mRNA binding protein 1): S330 down
- SF3B2 (splicing factor 3b subunit 2): S309 down
- SHC1 (SHC adaptor protein 1): S139 down
- SPICE1 (spindle and centriole associated protein 1): S764 down
- SSH3 (slingshot protein phosphatase 3): S37 down
- STMN1 (stathmin 1): S16 down
- TCOF1 (treacle ribosome biogenesis factor 1): T310 down
- TCP11L1 (t-complex 11 like 1): S55 down
- TNRC18 (trinucleotide repeat containing 18): S263 down
- TPX2 (TPX2 microtubule nucleation factor): T369 down
- U2AF2 (U2 small nuclear RNA auxiliary factor 2): S2 down
- UBE2O (ubiquitin conjugating enzyme E2 O): S515 down
- URI1 (URI1 prefoldin like chaperone): S372 down
- WASHC2A (WASH complex subunit 2A): S498 down
- WIZ (WIZ zinc finger): S1134 down
- YY1 (YY1 transcription factor): T348 down
- YY2 (YY2 transcription factor): T306 down
- ZNF592 (zinc finger protein 592): S1089 down
- ZRSR2 (zinc finger CCCH-type, RNA binding motif and serine/arginine rich 2): S384 down

Proteins with sites that go both ways (7):
- DCAF1 (DDB1 and CUL4 associated factor 1): S1000 up; S255 down
- LARP1 (La ribonucleoprotein 1, translational regulator): S774 up; S517 down; S548 down
- NELFE (negative elongation factor complex member E): S51 up; S353 down
- NUCLEOLIN (nucleolin multifunctional protein): T121 down; T76 down; S67 up
- PLEC (plectin): T3785 up; T4030 down
- SLTM (SAFB like transcription modulator): S1002 down; S553 up
- SRRM2 (serine/arginine repetitive matrix 2): S783 down; S876 up
